Perturbed factor: Tcf7 (DataSet_11_156)
Species: Mus musculus
Database: KnockTF
Method: differential expression after knockdown or knockout of a transcription factor or cofactor; direction is not given

Most changed genes, in the source's order (500):
Mgl2, Serpina3f, Hvcn1, Fmnl2, Gem, Cma1, Socs3, Ednra, Clec2d, Ctse, Stc2, Cd81, Pdzk1ip1, Frmd6, Cish, Pik3ip1, Zfp36, Acox2, Akr1c12, Ccnd2, Il4, Tuba8, Mcpt4, Ccl9, Fchsd2,
Sema4b, Esm1, Bhlhb9, Evl, Fgd2, Ccne2, Srm, Prnp, Gfi1, Arl11, Hk3, Pdgfrb, Etv4, Myom3, Mgst3, Grcc10, Junb, Gm2a, Adss, Cdh17, Gpr171, Cdr2, Gjb3, Creld2, Socs2,
Mns1, Ly6a, Cd59a, Ypel3, Serpinf1, Ppa1, Rrp12, Tmem86a, Hirip3, Ccnd1, Satb1, Plau, Prc1, Ncaph, Hspd1, Kcnk5, Fcho2, Pbk, Umps, Plk1, 2410006H16Rik, Bmi1, Cd47, Mcpt8, Casp6,
Chst1, Igtp, C1qbp, Zmat3, Pcyt1b, Myadm, Sft2d2, Rps5, Nup85, Letmd1, Gp9, Atox1, Lyar, Slc15a2, Zwint, Llgl2, Gfm1, Idh1, Tcp1, Bahcc1, Serpina3g, Cct3, Thsd1, Arhgap4, Tdrd7,
Fastkd1, Golph3l, Ccdc86, Abhd14b, Gclm, Mrto4, Uba2, Tmsb4x, Ndst2, Arhgef18, Coq7, Slc19a1, Tha1, Nedd9, Cd74, Anapc13, P2rx3, Nlrc4, Dtx3l, Tpp1, Pcmtd2, Ulk1, Ly96, Tbc1d8, Pim2,
Acvr2b, Nub1, Cnr2, Nanos1, 4833420G17Rik, Phgdh, Slc16a6, Trf, Rrm2, Trpv2, Diras2, Nup43, Tpst2, Kpna2, Slc2a3, Rabac1, Timm17a, Cd52, Dusp6, Cdc42ep3, Mcm10, Ass1, Ccng1, Vwa5a, Nrip3,
Slc29a1, Rrp15, Rps27l, Grwd1, Endod1, Tax1bp1, Gpr141, Chchd4, Pa2g4, Cd82, Psmb4, Dtx4, Npc2, Ipo5, Sipa1l1, Frat2, Top2a, Tmed2, Pdcd4, Slc2a6, Ffar2, Ccr5, Ppp3r1, Msn, Glrx5,
Epcip, Cma2, Ahsa1, Slco3a1, Calr, H2-T23, Mc5r, Ier3, Atic, Gpr68, Prps1, Mbnl2, Rnf144a, Aurka, Rnaseh2b, Xbp1, Ifrd1, Cmc1, Hspa8, Nus1, Scamp4, Serpina3h, Prr13, Il15, Eif1ad,
Aqp9, Inpp5k, Nup205, Slc35b4, Tmem128, Cdca8, Rad23b, Nsmce1, Dyrk3, Lgals8, Bloc1s1, Ube2m, Pi16, Ears2, Odc1, Meis1, Mcee, Psap, H2-D1, Armcx1, Oip5, Psat1, Cd7, Bub1b, Bckdha,
Cited2, Serf2, Nat2, Rbmx, Clec4e, Tle1, Atp6ap2, Fen1, Pprc1, Esco2, Rnase6, Aurkb, Pnpla7, Hmox1, Anxa5, Ugt1a7c, Gvin1, Csad, Dbp, Csrnp2, Man2b1, Rgs10, Slfn2, Rpl34, Bag2,
St3gal5, Mtdh, Ing4, Cmtm8, Rab32, Gchfr, Hspe1, Commd6, Gpr107, Vdac3, Cst7, Pdcl, Mdh2, Ccng2, Chlsn, Rad51, S100a10, Acadsb, Pms2, Spsb1, Alg10, Scd2, Slc25a45, H2-Q7, Fcgr3,
Mfge8, Rpl13a, Slc22a3, Pelo, Grina, Tpx2, Trp53inp1, Tk2, F13a1, Ebi3, Dnajb9, Dnase1l1, Nasp, Birc5, Dgkg, Tox, Samd14, Rbbp7, Nsfl1c, Cct6a, Khk, Exosc6, Sephs2, Farsb, Vamp4,
Wdr45, Slc35b2, Zfyve21, Maf1, Numa1, Golim4, Anks1, Troap, Nipsnap1, Batf, Tob1, Ddx1, Rassf5, Pla2g15, Cyc1, Gspt1, Rpl22l1, Il10ra, Sla2, Mrpl50, Ctps1, Tshz1, Slc18a2, Nup58, Eno2,
Nap1l1, Eif5a, Kifap3, Ifngr2, Rela, Armc6, Kntc1, Fzd2, Wbp11, Slc35a4, Gpc2, Limk1, Ddx27, Tuba3b, Rrm1, Rnf145, Snora65, Tnfaip8l2, Vma22, Cdv3, Thop1, Tyrobp, Pdap1, Ypel1, Cenpp,
Chmp1b, Noc4l, Bop1, Ccdc92, Eif2b1, Dhrs1, 1810055G02Rik, Cep57, Parp6, Commd4, Gnptab, Psmd12, Pwp1, G6pdx, Evi5, 1700020L24Rik, Ube2v1, Pold2, Dok2, Lsm3, Pak2, Pus7l, Noc3l, Ippk, Ifitm1,
Foxp3, Ccl4, Camta2, Chrnb1, Ifrd2, Il10rb, D16Ertd472e, Hnf4a, Rrs1, Samd9l, Wdr74, Arhgap9, Ube2e1, Sesn1, Dhx30, Irf2, Mrpl37, Hspa9, Psmb9, Fbxo25, Strap, Sgpp1, Rab31, Naga, Tmem97,
Os9, Pfdn2, Thoc1, Rgs19, Elf1, Htra2, Timm8a1, Prmt7, Uqcrc1, Tcf7, Pdcd11, Mecr, Gmpr, Dync1h1, Stap1, Dap, Slc25a12, Lin54, H2-Q6, Hmgn1, Pop5, B4galt1, Psme3, Nol11, Fus,
Dpp7, Mak16, Adam9, Gltp, Grm6, Top1, Hnrnph1, Sypl1, Hbp1, Noc2l, Napsa, Ywhag, Rangap1, Timm50, G3bp1, Mtbp, Nherf1, Eif2a, Carhsp1, Ifi47, Hax1, Mcm5, Ndufa11, Hsp90b1, Trmt6,
Pitpnm2, Thtpa, Arl4c, Brf1, Sec11c, Ptpn18, Sdf2l1, Cyb5r1, Il6st, Wdr75, Mcm7, Ppm1g, Mad2l1, Ecsit, Zfp260, Lzts2, Fbxw4, Rpa1, Bub3, Tspan32, Slc24a3, Surf2, Tmem9b, Tal1, Ctdsp2,
Parp16, Myd88, Galnt1, Npepl1, Appl2, Nagk, Sephs1, Paip2, Mctp1, Bex6, Exosc8, Eif2ak2, Lman1, Tmpo, Smarcd2, Abtb1, Rbm19, Lbh, Erdr1x, Hba-a1, Pkd2l1, Rwdd1, Pdss1, Gpn3, Rabl3
